Set: tyrphostin-A9
Species: Homo sapiens
Database: Enrichr library LINCS L1000 Chem Pert Consensus Sigs
Set type: genes differentially expressed after treatment with a drug or compound
Resource: https://maayanlab.cloud/sigcom-lincs/#/Download

Up-regulated or higher (234):
ABCC5, ABCG1, ABHD11, ADGRG2, ADORA2B, AGR2, AKR1C1, AKR1C2, AKR1C3, ANKRD11, ANXA1, APOLD1, AREG, ARHGAP26, ARHGEF2, ARL4A, ARMCX3, ASNS, ASS1, ATF3, ATF4, ATP2B1, AUTS2, BACH1, BCAT1,
BHLHE40, BTG1, CBLB, CBS, CCL20, CCNB1IP1, CD55, CEBPB, CEBPG, CEMIP, CHAC1, CHIC2, CLDN3, CLDN4, CLDN7, CLGN, CREB3L2, CRISP3, CSGALNACT2, CSNK1A1, CSTA, CTH, CXCL2, CXCL3, CXCL8,
DDIT3, DDIT4, DDX10, DDX21, DKK1, DNAJB9, DOK5, DUSP5, EGFR, EIF1, EIF2AK3, EIF2S2, EIF4EBP1, ELF3, EPS8, EREG, EXOSC8, F2RL1, F3, FBN2, FDFT1, FHL2, FOSL1, FOXO3, G0S2,
GAB2, GADD45A, GADD45B, GATAD1, GDF15, GEM, GFPT1, GOLT1B, GOT1, GRB10, GTF2IRD1, GTPBP2, HBEGF, HERPUD1, HILPDA, HK2, HMGCR, HMOX1, HSPA13, ID4, IER3, IFRD1, IL1A, IL1RN, INHBE,
INSIG1, IRS2, ITCH, JMJD1C, KDELR3, KDM7A, KLF4, KLF5, KLF6, KLF9, KLHL24, KRT81, KYAT3, LAMB3, LARP6, LGALS3, LIF, LPP, MAFB, MAFF, MGP, MICALL1, MID1IP1, MLF1, MNT,
MOCOS, MSLN, MTHFD2, MUC5AC, MUC5B, MYC, N4BP2L2, NAMPT, NFE2L2, NFIL3, NFKBIA, NOTCH2NLA, NOTCH3, NPC1, NUP58, NUPR1, NXT1, OSER1, PAPPA2, PCK2, PDLIM5, PER1, PER2, PHGDH, PHLDA1,
PIGA, PLCB1, PMAIP1, POU2AF1, PPP1R15A, PSAT1, PSPH, PTGS2, PTPN12, PTX3, PYCR1, PYROXD1, RABGGTB, RELB, RIPK2, RNF13, RNMT, RRAGD, RRP12, RSL24D1, RUFY2, S100P, SAT1, SCD, SCRG1,
SEC24D, SERP1, SERPINB2, SERPINE1, SETD5, SHMT2, SIAH2, SLC19A2, SLC1A4, SLC1A5, SLC38A1, SLC3A2, SLC7A1, SLC7A11, SLC7A5, SLN, SMOX, SOX9, SPARCL1, SPART, SQLE, STC2, SUPT3H, TACSTD2, TAF9,
TBC1D15, TBL1X, TBL2, TCEA1, TFPI2, TGIF1, TIMM9, TIPARP, TNFAIP3, TNNC2, TRIB3, TRIM16, TSC22D1, TSC22D3, TTC17, TXNRD1, UAP1, UBR4, UFM1, UGDH, UPP1, UXT, VEGFA, WAC, WDR45,
WIPI1, XBP1, XPOT, YIF1A, YRDC, ZCCHC8, ZFAND1, ZFP36, ZNF165

Down-regulated or lower (243):
TSPYL4, CENPF, KIF2C, SMARCD2, RANBP6, PIP4K2B, SELENBP1, SLC1A1, SDC3, NAT1, HSPA8, NUSAP1, PBK, PLA2G15, TOP2A, PON2, ARL6IP1, CAV1, TPM2, LASP1, TSPAN13, PTPRN2, ZWINT, NRIP3, MAP7,
LBH, CCL8, SNRNP25, TYMS, TMPO, TMEM50A, JPT1, EIF1AY, TRIM14, NR2F1, GAS1, MEIS1, UBR7, RECK, TUBA4A, L1CAM, EPHX2, KAT2B, COL4A5, MDFIC, DLGAP5, CRYZ, ISG15, S100A8, CLTB,
NBL1, DEGS1, CD59, LUM, PLSCR3, SYNPO, EFEMP1, MAB21L2, S100A9, PRKAR2B, ZNF586, TMEM14A, CD177, STOM, ANOS1, CNP, GZMB, SPR, NDUFA8, FHOD3, MARCKSL1, STARD7, PRC1, CCNF, KPNA2,
ALDH7A1, PGAM1, CEACAM1, SLC25A20, S100A7, EPB41L2, TUBB3, CST6, TSPAN3, SMPD1, SFPQ, OLFM1, SCPEP1, CCNA2, CITED2, FGL2, SH3BGRL3, CAVIN1, ASPM, FEN1, CDC25A, TNFSF10, IFIT1, DHRS1, ADAMDEC1,
POP5, FCER1A, UBTF, FBLN1, ACAA1, STMN1, NPR3, RRM2, PRSS23, HMMR, HNRNPM, SERPINI1, CCL5, SERPINF1, SLC26A2, TUBB4B, SFRP1, MYCBP, CRYBG1, LIG1, SH3BGRL, RTN2, NCAPD3, GYS1, ASF1B,
NSF, TK1, PCLAF, HACD2, PKM, CCND3, PDZK1, CHGB, LMO3, AQP3, GALNT2, FLNA, IFI6, TGFB1, TFDP1, DTL, AQP8, STAT1, SKP2, HMGB3, ATP6V0E2, GNAI2, SNTB2, SUOX, EPB41L3,
TMEM109, PCYOX1, NEFH, MCM10, EIF5B, HBB, PARP1, ALAD, RPS6KA1, PTTG1, SELENOW, LBR, LRRN3, MSL1, PCNA, SLC9A6, FASTKD5, PI3, HIBCH, BCAP31, KIF11, NDN, CDC20, SKP1, ADI1,
CXCL11, GNAL, TRIM22, PROS1, ANPEP, CENPE, PSIP1, FKBP1B, BST2, CTSZ, APLP2, UXS1, PTGER4, ECI2, CXCL14, VCL, LMNB1, GALNT11, NOSIP, ACTB, PRKCB, NME4, TMEM9B, PDLIM2, CEMIP2,
ICMT, IARS2, CDK2, ATP5IF1, ABCB1, COL11A1, B4GAT1, CASP7, GLCE, DAG1, ARL6IP5, TUBB2A, CTSV, NDRG3, TRIB2, MCM4, PLAC8, ACOT7, CBX1, TGFBR3, HIGD1A, UBE2N, FAH, CLC, KIF20A,
VAMP1, TXNDC9, PTCH1, COLEC12, PLK1, FH, GPD1L, ADCY9, DNAJA1, SPOCK1, FZD2, MAF, CXCL13, INA, FANCI, HSPA1A, QDPR, ATP5MC3
